Gene list: ADRA2C knockdown 96h MCF7
Species: Homo sapiens
Database: Enrichr library L1000 Kinase and GPCR Perturbations
Set type: genes differentially expressed after knockdown, knockout, mutation or overexpression of the named gene
Resource: https://clue.io/

Up-regulated or higher (300):
HMGB1, SLC35H1, SLC6A9, LINC01587, ADAMTS20, PIK3C3, NXPH4, CIAO3, GFRA2, FAM204A, TAPT1, PRX, CTIF, CNOT4, ARHGEF15, PBRM1, ADAM18, HIC2, CROCC, CRH, IGF2R, OSBPL7, PRO2964, IFT54, NCOR2,
HGFAC, LRRN2, LINC01963, LOC100507164, LMF1, RFX1, PICK1, A4GNT, DNAH17, VPS41, NCR1, HEMK1, LAMB4, XPOT, SRC, ACTG1, CDC14A, DBT, POLR2J4, ADCY9, BZW2, MAGI2, CLN8, SOCS1, DOCK5,
LINC00588, DUSP9, SIRT3, RB1CC1, RASSF8, CLCN7, GPR85, PIAS2, LINC03124, THAP9, VHL, FZD8, PAK3, RAB6A, FUT1, RERGL, CERK, SOS2, NIPAL3, BAHCC1, CCNK, TTC21B, ZC3H7B, FAM76A, LOC389906,
TEX12, FBXW10B, NR4A3, CDON, HCN4, HPS1, LATS1, GALR1, POU6F2, ZNF695, NCR2, COX4I1, CRYGB, SBNO1, ZNF701, OR10J1, COL4A3, RAB1A, LOC100505870, DLGAP2, CALR, OCA2, SIRT4, OR2B2, ADRA1A,
TM9SF3, MAP3K2, GPR68, CCDC92, DYNC1I1, NHLH2, STAG3L4, LRRC41, ZBTB33, TSBP1, ABRAXAS2, B4GALT1, FCGR1A, LINC00328, COLQ, ZNF205, NDUFAF7, ZNF286A, DENND5B, TRPC2, CDADC1, PITPNA, FN3K, DYRK1B, AFF2,
GOLIM4, RALYL, PIAS1, SRPK2, KCNG1, TRMT44, GEMIN8, KAZN, SOX30, ZFX, ZNF493, GJA3, PPEF2, RPS28, NKX2-1, RPS16, SPTLC3, PSMC2, S1PR5, TPT1, KLHL11, PRKCE, ASAH1, TAAR5, TAF4B,
GPR21, ESRRA, FOXD3, PPFIA3, ARSB, NRTN, PAIP1, CKAP5, MCF2, MBL1P, NR2C2, HP1BP3, EDRF1, KIR3DL1, SLC2A4, HAPLN2, SAFB, ENOX2, TMEM80, ZKSCAN8, ELL, STEEP1, B3GAT1, LOC647070, PARVA,
PRDM2, GPR3, PEPD, FRMPD4, MFAP3L, FGFR2, MPPED1, RAB2A, OR7E47P, CIB2, NPVF, HS3ST3B1, KDM4B, GPT, DKFZP434C153, OSGIN2, CPT1A, RANBP3, LOC100129648, GNRHR, EIF3A, EPB41L5, SLC25A6, PQBP1, ZC4H2,
GAN, NBR2, ZNF492, BUD31, SLC25A21, CCDC144A, RPL13A, AMELX, FZD3, CHD5, PIK3CG, LRRC75B, GPR75, SLC35F6, IRGQ, RALGAPB, SH3PXD2A, ZNF407, PTCRA, INVS, FAM224A, TLL2, ZNF3, SLC25A38, ARHGAP35,
SHISAL1, APC, CPS1-IT1, AIPL1, IQSEC3, NPRL3, PBOV1, GRK4, ZNF221, SIGLEC6, TEX28, MORC1, RBMX2, TREML2, TRDMT1, MAGEB3, RASSF9, RPL7, NGRN, BRAP, IFT38, GPRC5D, XYLB, RBM26, ZNF343,
ZNF41, RPAIN, TCP10L, LUZP1, LPA, ZKSCAN1, MCF2L2, JHY, MTMR7, TMOD2, ASH1L, ZBTB40, TEX15, HCG9, SLC35F5, SLC7A11, PNLIPRP1, CDK16, LOC100507284, RAB11FIP2, HCFC1, KRR1, ATXN3L, VPS53, POLR1F,
PTGDR2, CTDP1, PYHIN1, OR10H2, AFDN, THRAP3, OSBP, PFKFB2, EEF1B2, AP5M1, ZNF780B, INSL6, ARHGEF4, DNAJC16, SLC30A4, SLC4A10, RFX5, CLUL1, MAP1LC3B, FRAS1, DUX1, ALOX15, CTNNBIP1, H4C13, ZFR2

Down-regulated or lower (300):
AAMP, ADAM20, ADAM30, ADAM5, ADAMTS8, ADCYAP1R1, ADRA2B, AGAP2, AIRE, ANK1, AOC4P, ASIC3, ATP1B4, ATP5MC2, AVPR1A, BCL2L10, BCO1, BDKRB1, BMP2K, BOK, BRD7P3, BRF1, BTBD7, C13ORF41, C1orf50,
C3orf36, C5AR2, CACNA1I, CASP5, CASP8AP2, CCDC57, CCDC82, CCDC9, CCL25, CHRNB3, CHRNE, CNGB3, CNR1, COL19A1, CRACDL, CRHR1, CROCCP3, CRYBG2, CSK, CTAGE1, CYP2D6, DAB1, DCLK2, DIAPH2-AS1, DIAPH3,
DISC1, DNAJB12, EDA, EFCAB11, EFCAB6, EFR3B, EPHA1, ERAL1, ERC2-IT1, ERG28, ESRRB, ETV3, FBXO22, FEV, FGF5, FHOD1, FNDC8, FOXE3, FOXN1, FOXP3, FRMD8, FSHR, FSTL4, GAS8-AS1, GIPR,
GML, GNAI3, GNAT1, GP6, GPATCH4, GPLD1, GPR132, GPR15, GPR32, GPR50, GRID2, GRIN2B, GRIP2, GSN-AS1, GSTT4, H2BC12, HAND2, HBB, HCRTR1, HESX1, HFE, HNF1A, HRH2, HTR3B, HYAL4,
HYDIN, IFNA16, IFNA4, IFNA5, IFNA6, IL12A, IL17A, IL9R, IMPG1, INHBC, INO80D, INSRR, IRS4, ITGB1BP2, JRK, KCNAB3, KCNC2, KCND1, KCNH1, KCNJ14, KCNV2, KIAA0087, KIAA0586, KIR2DL4, KRT32,
KRT38, KSR1, LAMA1, LGALS14, LIM2, LINC00474, LOC100130331, LOC145678, LOC51145, LOC730227, LRIT1, LY6G6E, LYZL6, MADCAM1, MAGEC3, MAGOH2P, MAPK1IP1L, MIER2, MLL4, MMP27, MOGAT2, MTMR10, MTMR8, MTNR1A, MYCBP,
MYCT1, MYL10, MYOG, NAV3, NEU2, NEU3, NMBR, NOS1, NPAP1, NPHP1, NPY2R, NTN3, NUDT7, NUP153, OCLM, ODF1, OGG1, OPRM1, OR10H1, OR11A1, OR12D2, OR1A2, OR2H2, OR2J2, OR2J3,
OR2W1, OR52A1, OR5I1, OR7C2, PAOX, PAX3, PAX4, PBX2, PCBD1, PCDHA2, PCDHB1, PCDHGA1, PCDHGA3, PCDHGC3, PDE6B, PDE7B, PF4V1, PHAF1, PIK3R4, PLA2R1, PLEKHG3, PLPPR2, PLSCR2, POU6F1, PROP1,
PSORS1C1, PTGIR, PTPN21, QPCTL, RBMS3, RBMY2FP, RCE1, RDH8, RECQL5, RGS6, RGSL1, RNF17, RNF31, RPL18, RPL3, RPL36AL, RPN1, RPS14, RPS2P45, RPS4Y1, RRH, RTEL1, RUNX2, RXFP3, S100A5,
SAP30BP, SCAND2P, SCN2B, SCNN1D, SCNN1G, SEC22A, SIRPB1, SIRT7, SLC22A7, SLC28A1, SLC28A2, SLC35A1, SLC52A1, SLC5A1, SLC8A1, SLC9A5, SMG6, SMR3A, SNX6, SOX14, SP3P, SPAM1, SPIN2A, SPTB, ST7L,
STAMBPL1, STMN3, SYT12, TAAR2, TAAR3P, TACR1, TAS2R4, TAS2R7, TAS2R8, TAS2R9, TBC1D29P, TBL1Y, TBX6, TEX11, TEX13A, TLE6, TMEM156, TNK1, TNNI3K, TOX4, TPT1P8, TRADD, TRD, TRIM10, TRPC7,
TUBA1B, TUBAL3, TYW2, ULBP1, UNC5C, VCPKMT, VDAC1, VSX1, WAPL, WDR59, WNT2B, WNT8B, WRNIP1, XIST, ZBP1, ZCCHC4, ZIC4, ZIM2, ZKSCAN5, ZNF235, ZNF442, ZNF484, ZNF550, ZNF696, ZSCAN12
